Malat1 experiment 241
Mus musculus, LncRNA2Target, expression changes after lncRNA knockdown or overexpression

Genes that go up (10):
- Gm10087 (predicted gene 10087)
- 1700016B15Rik (RIKEN cDNA 1700016B15 gene)
- Insm2 (insulinoma-associated 2)
- Gm32496 (predicted gene, 32496)
- Or14j2 (olfactory receptor family 14 subfamily J member 2)
- Gm20616 (predicted gene 20616)
- Gm16894 (predicted gene, 16894)
- Gm19337 (predicted gene, 19337)
- Rps27-ps1 (ribosomal protein S27, pseudogene 1)
- Gm36120 (predicted gene, 36120)

Genes that go down (1):
Dcaf13
